CPC006 HCC15 6H-BRD-K49371609-0.09
Homo sapiens, Enrichr library LINCS L1000 Chem Pert

Set type: genes differentially expressed after treatment with a drug or compound
Resource: https://clue.io/

Up-regulated or higher (95):
- ACOX1 (acyl-CoA oxidase 1)
- ADARB1 (adenosine deaminase RNA specific B1)
- ADNP (activity dependent neuroprotector homeobox)
- AGER (advanced glycosylation end-product specific receptor)
- ALDH1A3 (aldehyde dehydrogenase 1 family member A3)
- AMACR (alpha-methylacyl-CoA racemase)
- APOOL (apolipoprotein O like)
- ASAP2 (ArfGAP with SH3 domain, ankyrin repeat and PH domain 2)
- ASPH (aspartate beta-hydroxylase)
- ATP1B1 (ATPase Na+/K+ transporting subunit beta 1)
- ATP2A3 (ATPase sarcoplasmic/endoplasmic reticulum Ca2+ transporting 3)
- BCL2L10 (BCL2 like 10)
- C1orf56 (chromosome 1 open reading frame 56)
- CACNB2 (calcium voltage-gated channel auxiliary subunit beta 2)
- CCNB1 (cyclin B1)
- CDK19 (cyclin dependent kinase 19)
- CEP76 (centrosomal protein 76)
- CIB2 (calcium and integrin binding family member 2)
- CLIP1 (CAP-Gly domain containing linker protein 1)
- CNOT1 (CCR4-NOT transcription complex subunit 1)
- CNOT7 (CCR4-NOT transcription complex subunit 7)
- CPD (carboxypeptidase D)
- CR2 (complement C3d receptor 2)
- CRLF1 (cytokine receptor like factor 1)
- CSNK1A1 (casein kinase 1 alpha 1)
- DCAF11 (DDB1 and CUL4 associated factor 11)
- DECR2 (2,4-dienoyl-CoA reductase 2)
- DEFB1 (defensin beta 1)
- DGUOK (deoxyguanosine kinase)
- DTX2 (deltex E3 ubiquitin ligase 2)
- EPS8L2 (EPS8 signaling adaptor L2)
- ERAL1 (Era like 12S mitochondrial rRNA chaperone 1)
- ESR1 (estrogen receptor 1)
- FAM234B (family with sequence similarity 234 member B)
- FGFR3 (fibroblast growth factor receptor 3)
- FRMPD4 (FERM and PDZ domain containing 4)
- GJB3 (gap junction protein beta 3)
- GPR85 (G protein-coupled receptor 85)
- HACL2 (2-hydroxyacyl-CoA lyase 2)
- HMBS (hydroxymethylbilane synthase)
- HMGA2 (high mobility group AT-hook 2)
- HTR3A (5-hydroxytryptamine receptor 3A)
- HUNK (hormonally up-regulated Neu-associated kinase)
- HUS1 (HUS1 checkpoint clamp component)
- ID3 (inhibitor of DNA binding 3)
- ID4 (inhibitor of DNA binding 4)
- IDS (iduronate 2-sulfatase)
- IFNA14 (interferon alpha 14)
- IGHM (immunoglobulin heavy constant mu)
- IGKC (immunoglobulin kappa constant)
- IL12A (interleukin 12A)
- IMPG1 (interphotoreceptor matrix proteoglycan 1)
- ISG20L2 (interferon stimulated exonuclease gene 20 like 2)
- ITGA2 (integrin subunit alpha 2)
- ITIH4 (inter-alpha-trypsin inhibitor heavy chain 4)
- ITPR1 (inositol 1,4,5-trisphosphate receptor type 1)
- JAG2 (jagged canonical Notch ligand 2)
- KCND3 (potassium voltage-gated channel subfamily D member 3)
- KDM3A (lysine demethylase 3A)
- KIR3DL1 (killer cell immunoglobulin like receptor, three Ig domains and long cytoplasmic tail 1)
- KLHL22 (kelch like family member 22)
- KLHL23 (kelch like family member 23)
- LOX (lysyl oxidase)
- MIS18A (MIS18 kinetochore protein A)
- MOG (myelin oligodendrocyte glycoprotein)
- NPRL3 (NPR3 like, GATOR1 complex subunit)
- NR2E3 (nuclear receptor subfamily 2 group E member 3)
- NRXN2 (neurexin 2)
- OR10J1 (olfactory receptor family 10 subfamily J member 1)
- P2RY13 (purinergic receptor P2Y13)
- PAX4 (paired box 4)
- PCLAF (PCNA clamp associated factor)
- PLCE1 (phospholipase C epsilon 1)
- PLGRKT (plasminogen receptor with a C-terminal lysine)
- POLB (DNA polymerase beta)
- PRPF18 (pre-mRNA processing factor 18)
- PTMA (prothymosin alpha)
- RADX (RPA1 related single stranded DNA binding protein, X-linked)
- RELB (RELB proto-oncogene, NF-kB subunit)
- RGS9 (regulator of G protein signaling 9)
- RPAIN (RPA interacting protein)
- SOS2 (SOS Ras/Rho guanine nucleotide exchange factor 2)
- TAPBPL (TAP binding protein like)
- TCF12 (transcription factor 12)
- TCTN1 (tectonic family member 1)
- TDRD3 (tudor domain containing 3)
- THEMIS2 (thymocyte selection associated family member 2)
- TM4SF1 (transmembrane 4 L six family member 1)
- TMPRSS3 (transmembrane serine protease 3)
- ULK2 (unc-51 like autophagy activating kinase 2)
- ZKSCAN4 (zinc finger with KRAB and SCAN domains 4)
- ZWILCH (zwilch kinetochore protein)
- ZWINT (ZW10 interacting kinetochore protein)
- ZXDB (zinc finger X-linked duplicated B)
- ZXDC (ZXD family zinc finger C)

Down-regulated or lower (142):
AADAC ACADL ACRV1 ADA ADH5 AGK AKT3 ALOX12 AMPD1 ANKRA2 ANKRD12 ANKRD36BP2 ANXA5 AP1M2 AP3S2 APEH ARHGAP25 ARID5B ARL15 ARL2BP ARSL ASAH1 ATAD3A ATF4 ATP2C1
ATP6AP2 ATP8B4 BABAM2 BAD BAMBI BCAT2 BLOC1S1 BNC2 BTF3 CAT CCNA1 CCNF CCR2 CD81 CD86 CDH1 CDKN1C CENPC CHI3L1 CHIC2 CHTOP CISD1 CLEC16A CLN3 CMPK1
COL8A1 COL9A1 COL9A2 CPNE3 CPSF1 CRB1 CSRP1 CUL4B CUL9 CYLD DALRD3 DDX19A DEGS1 DHRS2 DNAJA3 DNAJC4 DUS2 DYNLL1 EGFR EML3 FBRS FGF18 FKBP4 FLOT1 GADD45A
GAP43 GFER GHRH GIP GLYAT GNAS GNG11 HEATR1 HEG1 HESX1 HFE HK3 HROB HSPH1 HTATSF1 IQGAP1 ISOC1 JADE2 JMJD6 KHDC4 KIF14 KLF3-AS1 KLHL21 LIPA LYRM1
MAP2K5 MAPKAPK2 MELK MOK MTERF3 NNT NOP16 NUS1P3 NXT1 OPLAH OSGIN1 PCM1 PHGDH PLSCR3 PLXND1 POLR1HASP PSMC6 PSMD2 RALA RECK RFC2 RNH1 RPIA RXYLT1 SGCB
SLC25A14 SOX11 SOX4 SQOR STAT5B TMEM267 USP14 YJU2 ZNF839 ZNF84 ZNHIT1 ZPBP ZRSR2 ZSCAN12 ZSCAN16 ZYX ZZEF1
